Set: CSNK2A1 CPC001 HA1E 24H:BRD-K25591257-001-01-2:10
Species: Homo sapiens
Database: KEA3, L1000FWD kinase drug targets library
Content: genes that change under drugs that target the kinase (L1000)

Genes (452):
SCGB1D2 SORL1 CXCL11 EPAS1 CYCS TFAP2C REG1A XAF1 SFRP1 MAMLD1 H2BC12L PHYH ANK3 SERPINB6 B3GNT2 RCAN1 RIGI ADA AMPH UBE2L6 JPT1 TUBB2B TM4SF4 SELENOP ARMCX1
ARID4B NLRP2 PRKCA TSPAN3 NUDT4 STAT4 MAFF PCK1 MAGED1 HLA-DQA1 CLIC5 MTSS1 SAMSN1 PLN PFKP IFIH1 KRT8 STAT1 C3 HMGN3 MAP3K5 PACSIN2 RETREG1 CSGALNACT1 NTAQ1
EPHB2 AKR1B10 CXCL10 H2BC5 C2CD2 IGHM FZD10 OAS2 SERPINF1 RBM8A SCN3A SERINC5 EDN1 ENPP1 SIK1 DNAJB2 ST6GALNAC2 ACVR1B LUM HSD17B12 KLK6 ZNF22 TSPO COL1A2 IGF2BP3
TMEM47 IRF7 ALDH1A1 NEFH ABCC4 ANXA10 CYTIP STC1 RECQL IDS USP6NL COCH PDLIM5 PLCB1 HOXB6 REG3A F3 CRISP3 COX7A1 CHST2 POLR1D NAV2 ACOT9 ANKRD36B STAT6
PPBP GOLGA8A IRS2 SLC7A7 OXTR TSPAN8 SLC7A8 RRS1 HMGCS2 LGALS3 FCMR UCHL1 CHN2 CHI3L1 SLC2A1 TIPARP HSD11B2 HSPB8 RSAD2 EVL IGL MYD88 LRRC17 EXT1 NAMPT
MX1 IFI44 S100A9 GOLGA8H STK10 PLS1 SYNGR2 PEG3 CRYBG1 COL5A2 PLOD2 SF1 PPP1R3C ADGRG6 KRT5 SH3YL1 DDX60 OAT KYNU CALB1 MFAP5 ARL6IP5 IVNS1ABP PLA2G2A NELL1
PTX3 APLP2 MME DUOX2 MICA CA12 CXCL3 ENOPH1 LCN2 TNFSF13 CST1 NIBAN1 MMP2 TFF3 SHANK2 TNFSF10 HOXA5 DACH1 IL1R2 DLK1 ADM INSIG1 SPOCK1 IGFBP5 P3H2
IRF9 FOXD1 SPIB ARF6 XBP1 SLC12A1 MYC CRELD2 DKK1 CXCL14 RPS4Y1 MAD1L1 TPD52 HPGD TRIB2 KHDRBS3 NXT1 SCUBE2 MINDY1 IFIT3 CHST11 ARPC1A OLFML2A MPDZ PLAU
PFKM CCND3 HEXIM1 STOM GOLGA8B PCLAF NEFM SNAI2 SPTAN1 CHL1 UCK2 EFEMP1 BTG1 DPYSL3 ISG15 LOX MIOS ANK2 LEF1 LIF ESRRG GABRP CALML3 PLSCR1 ANXA4
MUC16 ACAT1 APOL1 RBM34 FAS CSF2RB RGS10 IFIT1 ST6GALNAC5 LPL SH3BP4 TM7SF2 TRBC1 SLC5A3 SULT1A1 PF4 SYNJ2 ANKRD10 ACSL1 STK32B PID1 ZFP36L2 TNFRSF10B CYTH1 NFIB
ANXA1 MGLL CCNE1 CD24 EGF FKBP11 PNISR CD55 HLA-DQB1 CELF2 CXCL2 CHD4 DCN TIMP1 SATB2 ST6GAL1 IFI6 METTL17 LAMP1 CHIC2 CXCL5 FBXO21 BDH2 WARS1 ARL4A
NDRG1 TSC22D3 OAS1 FOLR1 FOXN3 E2F2 XIST MTMR11 BST2 CXCL9 PAK1IP1 IFIT5 PHLDA1 AQP3 PLAAT3 AUTS2 IFIT2 TPP1 XYLT1 GATA3 HERC6 MICB CLDN8 METTL18 HNRNPA3
FBN2 TMEM158 FKBP1B SPRR3 PYCR1 CHRDL1 CYB561 VAMP1 AP2B1 ZBTB18 FRZB ARG2 CDHR1 SFTPC CCND2 PLD3 GALNT3 PTPRK IFITM3 MARCKS PXMP2 IFI27 SPRY2 TRIM22 AEBP1
IGHD PDGFC CAB39 RTN1 CD44 AZIN1 BBX H2AZ2 ISG20 NPTX2 TNFAIP2 FOSL1 NFAT5 GPX2 SHROOM2 TST SLC75A1 IER3 IFITM1 ATF5 IFI35 ZSCAN18 ST3GAL5 HIPK2 USP18
COL6A3 OASL CFB COL6A2 CLDN10 TIMM9 TM4SF20 DAAM1 EGFR TOB1 TIMP3 LAP3 KRT10 SYBU CEBPB CCL8 SLC26A2 IL1RN ADORA2B GPC3 ARHGEF3 RGL1 CD40 GAB2 PRKACB
ZFAND6 BIRC2 FHL1 HAT1 MX2 EPHX1 PLPP3 DAPK1 ABCG2 OXA1L OAS3 CD36 IMPA1 CCNE2 SUPT3H EVI2A KRT7 LUC7L3 IKBKE KNG1 CREB1 PLS3 CXADR SPAG9 SRC
CLU SAV1 BCHE KRT18 S100A8 ARL4C PLAGL1 CADM1 PDXK BTBD3 LYPD1 AREG TMPRSS3 RHOBTB1 MOK POLE2 HERC5 SLC7A1 UGT2B15 LMO2 MYLK TRAF5 S100A2 NR4A2 FZD7
CIAO3 LDB1 SAMD9 G0S2 SGK1 SEL1L3 IFI44L NUP85 TIAM1 ID1 MIR22HG UBL5 AK1 DLEU1 PHACTR2 RHOQ ATF7IP LGALS3BP PTN CCL2 CKB IL20RA NELL2 COLEC12 OSBPL3
ITPR2 MAPKAPK3
